# MELK knockdown 96h HEPG2

Organism: Homo sapiens
Source: Enrichr library L1000 Kinase and GPCR Perturbations
Set type: genes differentially expressed after knockdown, knockout, mutation or overexpression of the named gene
Resource: https://clue.io/

Up-regulated or higher (300):
VWA7, GPR37L1, PHF24, SNRNP200, ANKMY1, CCDC40, ARHGAP33, CR1, TP53AIP1, SLC25A14, ETV2, SUGP1, ORC4, PRDM8, ALKBH4, SEMA7A, SNW1, RPS15, H3-4, COA7, NPFFR1, DNM2, PPFIA3, NCOA1, CSPP1,
SLC6A2, DIDO1, KCNJ14, WNT1, DLG4, LINC02249, CPT2, EMX1, EPS15L1, AMBRA1, PPP4R2, ETV7, ETFB, CCDC93, GPR135, SCAND2P, POLR2J4, RRP1, GRTP1, UROD, LZTS1, RBBP9, RAE1, RPL7A, URGCP,
SH2D3C, FOXL1, CTRL, GPLD1, NEUROG3, SQSTM1, UTF1, ZNF576, OR7C1, DDX49, BCO1, SAA3P, ZNF646, FBXO22, ZNF391, MYO10, PKNOX1, OR7A10, ERICH1, DPY19L1P1, BLVRA, TRAPPC10, FKBPL, LOC646934, IZUMO4,
MLL4, ATG4B, TRMT2A, CHRNE, GNAT1, ASMTL-AS1, CABP1, BCAN, NPHP4, GPT, CPLX2, S100A5, RPL23A, ZNF609, TAOK2, SEMA6C, DECR1, DNASE1L2, IQCE, LOC202181, INPP1, CDK5R1, ZC3H3, REX1BD, ZNF771,
DNAH17, HACL2, ABCA5, LIM2, TNPO2, LOC730227, METTL17, ZNF208, EPHB4, NR2F6, RASGRP2, NRF1, RBM48, SPN, SBNO1, SIKE1, LOXL1, MIEF1, PROZ, VPS33A, LFNG, ZBTB14, PIWIL2, FOXN1, CRYAA,
ZNF335, RGS12, NTN1, KCNK7, TOE1, KDM4A, SFSWAP, ZBP1, SACK1E, CRY2, CEP164, GPBP1L1, DNASE1, PCDHA10, SYMPK, PFN1, FBXL18, NDUFB7, APC, DTNB, FARP2, ZBTB7A, SUPT7L, ADCYAP1R1, CEP152,
ACTR3, GABPA, PCDHB1, ELL, MRPS18C, MRPL35, ABHD8, GZMM, MCOLN3, PIAS4, ZBTB48, SMC1A, C1orf35, FAF1, RXFP3, SMIM2, FASLG, ST3GAL4, TTC38, FHIP2B, MTOR, RPS18, DSN1, CCT8L2, SLC7A4,
TFR2, ATXN2L, PPIA, RIN3, RORB, CBR1, SRPK2, RPS3A, SMIM7, ZNF688, TIAL1, TACO1, MCM3AP, AUP1, TMEM63A, INCENP, SPATA2, BNIP1, MRPS12, PRPS1L1, DDX6, TAF11, DLX4, NOC4L, PRKN,
MAU2, DDI2, FAM20B, EGFR, ZNF3, RBMXL2, ABCB11, RNF25, PIN1P1, PRDM2, CRTC1, TADA2A, NPAS1, BRAP, OR10C1, SLCO1A2, SPECC1L, MMP20, TNR, PCGF1, VPS13D, KCNH4, H2AC15, H4C4, HECTD3,
PLEKHH3, JRK, ZW10, HAAO, DHX58, CHD8, TCHH, XIAP, RPL41, PUS7L, SCAPER, DYRK1A, GRIA3, URB1, TXLNA, ZFTRAF1, ARHGAP1, ACVR1B, LAMA1, LY6G6E, MTNR1A, CDKN2D, GID8, ZSCAN12, ACSBG1,
GFER, TRIM46, PIDD1, NACA, ADAM30, CUL2, NT5M, MAGOH2P, B3GALT5, HDGFL3, KCNC2, CDKL2, ECE2, FAM106A, AP5S1, NCAPH2, TTLL4, AGFG2, OR7E24, SETD4, PRKCG, RREB1, COIL, SOCS1, MCF2,
DISC1, SLC49A3, DCAF15, FEM1B, P2RX7, DLG2, CLDN14, RPS24, PTGES3, AAK1, TBX2, AURKAIP1, ZZEF1, BRD8, IL23A, NYX, RARA, L3MBTL1, ZNF276, EZH1, STAM2, UPF1, AKAP5, MRPS11, HTR1A

Down-regulated or lower (300):
ZNF550, DCAF8, PHLDB1, SNED1, USP29, TAS2R14, FSTL4, SSX5, THPO, ZIC4, HCN2, TRMT61A, C22orf46P, RAB40A, FAM149B1, RPLP0, MPL, URB2, ITPK1, MKRN7P, SFT2D2, ITGB5, MBD2, KIF25-AS1, ENTREP3,
HFE, SERPINE1, RAPGEF1, ABL2, POFUT2, HTR6, ATP8B3, MTMR8, CDADC1, MYC, LOC100287483, MIR600HG, SYT2, GP6, OGFOD3, NPY4R, SRGAP2, PCDHGC3, SMG6, HPSE2, RPS6, RPL3, KIAA0087, LDLRAD4, IPO9,
POGK, TAB1, DHX38, TEX13A, KIAA1654, RNPS1, USP49, YES1, CHST3, PCBD1, HBE1, TNFRSF21, ADCY6, KCNA10, C3orf36, MBL1P, RRP8, PART1, TBC1D1, RPSA, MAP4, NFATC1, MEOX2, SOCS3, TTC21B,
CDKL5, ATF6, USB1, TRBV10-2, RDH8, IFNA21, CCDC57, DOCK5, PAGE1, LYPLA2P1, AP3B1, GJA9, FAM13C, TSPY1, TUBGCP4, GABRA6, NECTIN1, CARD10, TRIM3, KRT3, C9ORF38, PADI4, EEF1G, GRM8, VN1R1,
SMPD1, ISG20L2, SENP2, FN1, GPR137, THNSL1, LPAL2, TAAR5, MAG, ABCF2, OPRM1, HMGXB3, TRPC6, RPL27, LOC440792, LAMA4, YIF1B, KIAA0509, ERP44, MYCT1, MAPK8IP3, NOVA2, MAN1A2, MIR622, RAB40AL,
RFX3, KIAA0040, SLC25A30, OR10H1, FAM66D, THTPA, ATP7A, CHD2, RERE, OCLM, MAGEC3, LOC100507630, CEMP1, TUB, DIS3, POU3F4, FOXE3, CNTNAP3B, EXD3, HR44, CYCS, GDF5, LOC79999, KARS1, DEDD,
TMOD2, LIMD1, CER1, HLA-DRB6, GLP1R, TNXB, GSTT4, MACROH2A1, SLC19A4P, CSF1, DALRD3, LRRN2, SYDE1, NR2E3, DUSP12, GCNT4, IKBKB, TMCC2, CHAT, LOC100507164, ANGEL2, GPR85, LRRC75B, ABCC8, CHPF2,
STAMBPL1, OPA1, SPATA6L, TYMS, LOC100131532, RC3H2, TNKS, IQSEC3, CAPN11, AFF3, WRNIP1, SGCA, UPK3A, GUCA1B, ADAM10, CD300C, LOC57399, AFF2, CHRNA1, ABLIM3, TIGD6, METTL25B, KCTD20, RPS27, NIPAL3,
GABRR2, PPFIA4, WDR77, APAF1, OPN1SW, C5orf22, PDGFB, SCN10A, KRT37, CADM3, MYL7, PFDN2, FBXW10B, GNL3LP1, SLC22A17, RS1, MAGEC1, DCUN1D2, TNK2, YY2, OR2S2, NFYA, UBE2D4, ZNF197, BMP8A,
CIAO2B, NPAP1, PARD6A, PIGN, FAM86C1P, NRIP2, INSRR, RPS14, NFX1, TRMT44, IFNA10, BMP8B, DUS2, ADRA1A, RHEB, HTR3B, UBE2D2, MEPE, FBL, RPS19, ARMC7, SFRP5, RYR2, H4C6, NPPA,
ETV3, DPEP3, PIK3C2A, GOLGA6A, RPS3, CACNG5, ST8SIA2, H2BC15, REM1, TFDP3, PURG, EHMT1, SLC8A1, BRD3OS, GP5, DGCR11, LDB3, CSPG4, TMC7, FAM90A1, NME7, TMEM109, SPAG11A, SP3P, PSME3IP1,
NCSTN, ZSCAN2, B4GALT3, ZXDB, DDX19A, ZNF221, MICU1, TUBA8, MYH15, PLCE1, PEG10, EXOSC2, SOD3, APOL5, FOXP3, TCP10L, MTMR3, ZMYM6, ATG10, UGGT2, ZNF510, GRIN2B, PDLIM1, SLC5A2, PCDHA2
